Organism: Homo sapiens
Source: Enrichr library LINCS L1000 Chem Pert
Set type: genes differentially expressed after treatment with a drug or compound
Resource: https://clue.io/

Up-regulated or higher (113):
- ABCB6 (ATP binding cassette subfamily B member 6 (LAN blood group))
- ABI2 (abl interactor 2)
- ANK1 (ankyrin 1)
- APOF (apolipoprotein F)
- APOOL (apolipoprotein O like)
- ARHGAP19 (Rho GTPase activating protein 19)
- ARMH3 (armadillo like helical domain containing 3)
- ASB4 (ankyrin repeat and SOCS box containing 4)
- ATF7IP (activating transcription factor 7 interacting protein)
- ATP11B (ATPase phospholipid transporting 11B (putative))
- ATP1B1 (ATPase Na+/K+ transporting subunit beta 1)
- BMAL1 (basic helix-loop-helix ARNT like 1)
- BRD3OS (BRD3 opposite strand)
- BTBD8 (BTB domain containing 8)
- CALU (calumenin)
- CAPRIN1 (cell cycle associated protein 1)
- CAST (calpastatin)
- CCL5 (C-C motif chemokine ligand 5)
- CCND2 (cyclin D2)
- CD3E (CD3 epsilon subunit of T-cell receptor complex)
- CDH3 (cadherin 3)
- CDK13 (cyclin dependent kinase 13)
- CEP76 (centrosomal protein 76)
- CLCNKB (chloride voltage-gated channel Kb)
- COL4A3 (collagen type IV alpha 3 chain)
- COL6A2 (collagen type VI alpha 2 chain)
- CPD (carboxypeptidase D)
- CPPED1 (calcineurin like phosphoesterase domain containing 1)
- CRYGA (crystallin gamma A)
- CRYGB (crystallin gamma B)
- CRYGC (crystallin gamma C)
- CTRL (chymotrypsin like)
- CYP2E1 (cytochrome P450 family 2 subfamily E member 1)
- DDX4 (DEAD-box helicase 4)
- DEFB1 (defensin beta 1)
- DHRS3 (dehydrogenase/reductase 3)
- DKC1 (dyskerin pseudouridine synthase 1)
- DNMT1 (DNA methyltransferase 1)
- DPF2 (double PHD fingers 2)
- DTX2 (deltex E3 ubiquitin ligase 2)
- DUSP11 (dual specificity phosphatase 11)
- EPS8L2 (EPS8 signaling adaptor L2)
- FLNA (filamin A)
- FSD1 (fibronectin type III and SPRY domain containing 1)
- GATA1 (GATA binding protein 1)
- GYG2 (glycogenin 2)
- HCN2 (hyperpolarization activated cyclic nucleotide gated potassium and sodium channel 2)
- HNRNPH2 (heterogeneous nuclear ribonucleoprotein H2)
- HUS1 (HUS1 checkpoint clamp component)
- IFNA14 (interferon alpha 14)
- IGHMBP2 (immunoglobulin mu DNA binding protein 2)
- IKBKB (inhibitor of nuclear factor kappa B kinase subunit beta)
- IMPG1 (interphotoreceptor matrix proteoglycan 1)
- INO80B (INO80 complex subunit B)
- INPP5B (inositol polyphosphate-5-phosphatase B)
- IPO7 (importin 7)
- IQSEC3 (IQ motif and Sec7 domain ArfGEF 3)
- ISYNA1 (inositol-3-phosphate synthase 1)
- ITGA4 (integrin subunit alpha 4)
- ITGB1BP1 (integrin subunit beta 1 binding protein 1)
- ITGB4 (integrin subunit beta 4)
- ITGBL1 (integrin subunit beta like 1)
- ITPR1 (inositol 1,4,5-trisphosphate receptor type 1)
- JMJD7 (jumonji domain containing 7)
- KAZN (kazrin, periplakin interacting protein)
- KERA (keratocan)
- LMO4 (LIM domain only 4)
- MCTP1 (multiple C2 and transmembrane domain containing 1)
- MIA2 (MIA SH3 domain ER export factor 2)
- NFE2L1 (NFE2 like bZIP transcription factor 1)
- NOX4 (NADPH oxidase 4)
- NPEPL1 (aminopeptidase like 1)
- NPHP4 (nephrocystin 4)
- NPR1 (natriuretic peptide receptor 1)
- NQO2 (N-ribosyldihydronicotinamide:quinone dehydrogenase 2)
- NR0B1 (nuclear receptor subfamily 0 group B member 1)
- NR0B2 (nuclear receptor subfamily 0 group B member 2)
- NR4A2 (nuclear receptor subfamily 4 group A member 2)
- NRXN3 (neurexin 3)
- PARD3 (par-3 family cell polarity regulator)
- PCBD1 (pterin-4 alpha-carbinolamine dehydratase 1)
- PCSK2 (proprotein convertase subtilisin/kexin type 2)
- PDGFRL (platelet derived growth factor receptor like)
- PHKA1 (phosphorylase kinase regulatory subunit alpha 1)
- PKLR (pyruvate kinase L/R)
- PLCE1 (phospholipase C epsilon 1)
- PLPP3 (phospholipid phosphatase 3)
- PLXNB2 (plexin B2)
- PPP1R14B (protein phosphatase 1 regulatory inhibitor subunit 14B)
- PPP3R1 (protein phosphatase 3 regulatory subunit B, alpha)
- PRDM2 (PR/SET domain 2)
- PSORS1C2 (psoriasis susceptibility 1 candidate 2)
- PTMA (prothymosin alpha)
- RBKS (ribokinase)
- REEP4 (receptor accessory protein 4)
- RNF167 (ring finger protein 167)
- RPA1 (replication protein A1)
- RREB1 (ras responsive element binding protein 1)
- SASH3 (SAM and SH3 domain containing 3)
- SERPINB13 (serpin family B member 13)
- SFRP1 (secreted frizzled related protein 1)
- SIGLEC8 (sialic acid binding Ig like lectin 8)
- SOX11 (SRY-box transcription factor 11)
- SPICE1 (spindle and centriole associated protein 1)
- SPINK2 (serine peptidase inhibitor Kazal type 2)
- TJAP1 (tight junction associated protein 1)
- TXNRD1 (thioredoxin reductase 1)
- UCP3 (uncoupling protein 3)
- WNT7A (Wnt family member 7A)
- WSB2 (WD repeat and SOCS box containing 2)
- YME1L1 (YME1 like 1 ATPase)
- ZNF10 (zinc finger protein 10)
- ZXDC (ZXD family zinc finger C)

Down-regulated or lower (36):
ABHD5, ACSBG1, APRT, ARHGAP25, ARHGAP35, ARPC4, ASMT, ATP6V1F, ATXN7L1, BEND5, BLOC1S1, CACNA1C, CDK1, CHRNB1, CLDN7, CPNE6, DENR, DHRS2, DPYD, DSCR4, DSG2, EDNRB, ERBIN, EVA1B, IGFBP1,
IGFBP2, LYRM1, NIBAN1, PDIA6, POLE2, PRB1, PSMC6, PTGS1, PVRIG, RALGDS, ZSCAN12

Set: CPC005 A375 24H-dipropyldopamine-10.0
